Organism: Rattus norvegicus
Source: Enrichr library DrugMatrix
Set type: genes differentially expressed in rat or human cells and tissues after a compound
Resource: https://ntp.niehs.nih.gov/drugmatrix/

Up-regulated or higher (266):
Psat1 Ace Clta Pde4b Zfc3h1 Ybx1 Ldha Bsg Dot1l Pitpnb Rcl1 Ccdc47 Cops9 Hspb8 Sdf2l1 Atg101 Rps3a Cxcl1 Canx Herpud1 Rpl32 Sar1b Btg2 Atf3 Ppp3r1
Eif2s1 Zfp598 Apoa5 RGD1563521 Cisd3 Acot13 Asns Son Ube2b Itih4 Stbd1 Rps5 Atp6v1f Cc2d1b Ssr2 Skap2 Lmbrd1 Mthfd2 Etf1 Fem1b Msl2 Ndel1 Rps17 Klf4 Crem
Cltc Dennd5a Jtb Osgin1 Sec23b Popdc2 Rab21 Sod2 Atp6v0b HIAT1 Rnps1 Dnajb9 Vdac2 Ppm1a Dsp Ccng1 Ppa1 Sars1 Glod5 Ube2j1 Smpd1 Rpl35a C1qbp Degs1 Rraga
Mtor Impact Sptlc1 Tmed2 Tmem147 Slc3a2 Gadd45a Dnase2b Rnf2 Tecpr1 Gtpbp2 Enc1 Prmt2ip Dnajc3 Tgm2 Map2k1 Rnasek Btbd10 Trim27 A2m Smim14 Cd63 Ssna1 Timm23 Ldhal1
Rps20 Mvd Rps10 Sypl1 Sc5d Sdcbp Pnpla2 Acd Kmt5a Tnf P2ry2 Adh1c Brk1 Nit1 Tmem128 Optn Spns1 Rab5if Arl8b Pnrc2 Clp1 Odc1 Smim7 Tnfrsf12a Phlda3
Nme2 Chac1 Pts Serp1 Pdia3 Ctsl Ifrd1 Papola Cox5a Vegfa Pck1 Chchd4 Jpt2 Ntmt1 Lsm14a Acta2 Atp6v1a Pttg1ip Tgoln2 Cisd1 Wnk1 Lgals3 Emc6 Ccl20 Rad23b
Manf C18h18orf32 Pgam1 Zfp36l1 Smad5 Pmm2 Pgap6 Ap1ar Wbp1l Cebpd C13h1orf115 Pdia4 Hspa5 Mbd3 Atg12 Tmed10 Dclre1a RGD1565157 Agt Ybx3 Eif5 Lamtor1 Etnk1 Trnt1 Gem
Dpm2 Nudt4 Trir Ints13 Tat Slc25a30 Cad Nupr1 Tmed9 Grn Casp7 Rbbp6 Pacc1 Maml3 Rybp Mdh2 Tmem256 Atp5mc3 Ap2m1 Oser1 Hnrnpm Pdgfa Ssr3 Creld2 Psph
Plin3 Uqcrh Rmi1 Stk10 Ubl3 Bri3 Mrfap1 Casp4 Pdrg1 Tmem222 Brd2 Spcs3 Srxn1 Chmp5 Pelo Ssr1 Eef1b2 Rpsa Xpo1 Plekhb2 Manba Pole4 Unc50 Calm2 Arl2bp
Prr14 Jagn1 Rps8 Lsm5 Txndc12 Lypla2 Cdkn1a Dohh Tfrc Golga4 Plpp5 Gspt1 Tmed7 Npc2 Rps7-ps20 Ndufa3 Slc38a2 Eif4ebp1 Mat1a Atp6ap2 Plat Sft2d2 Hbs1l Gars1 Rpl29
Hprt1 Polr2g Srsf5 Ptpn11 Orm1 Mier1 Atp5mc1 Larp4b P4hb Tollip Mapk6 Secisbp2l Syvn1 Kdelr2 Ndrg1 Isg20l1

Down-regulated or lower (334):
Abcb11, Abcb6, Abcc2, Abhd2, Acaa2, Acadl, Acta1, Actl6a, Adi1, Auh, Agrn, Ak3, Akr1a1, Akr7a3, Akt1, Alad, Alcam, Aldh3a2, Anapc2, Anp32a, Anxa5, Apcs, Apoa1, Apoa2, Apoc1,
Arf4, Arhgap8, Arl6, Arl6ip5, Asgr1, Atp5f1d, Atp5po, Avpr1a, Azgp1, Baat, Babam1, Babam2, Banf1, Bcap31, Btbd2, Btf3, C1h11orf58, C2, Ca3, Calm3, Cav1, Cavin3, Cbr4, Ccdc12, Ccl2,
Ccl6, Ccn2, Ccz1, Cd1d1, Cd276, Cdc50a, Cdh1, Cdh17, Cdipt, Cfi, Churc1, Cidea, Cideb, Clu, Cnp, Commd10, Cope, Copz1, Cp, Cpb2, Cpn1, Cr1l, Creg1, Cryab, Csrp1,
Cstb, Cxcl11, Cxcl16, Cyb5a, Cyp2c22, Cyp3a18, Dab2ip, Dars1, Dcakd, Ddx42, Decr1, Dhrs1, Dio3, Dnpep, Dpp4, Dstn, Dus1l, Dusp3, Dync1i2, Dynll1, Ebpl, Eci3, Enpep, Ephx1, Esd,
Ethe1, F5, Fabp7, Fads1, Fcf1, Fcgrt, Fez2, Fhl2, Flna, G0s2, Gamt, Gbe1, Gc, Gclc, Gclm, Glul, Gnb1, Gpx2, Gsta2, Gstm1, Gsta3, Gstp1, Gstt3, Gypc, Haao, Havcr1,
Hcfc1r1, Hexa, Higd2a, Hmgn1, Hmgn3, Hmox1, Hnrnpa1, Hnrnpk, Hp, Hrg, Hsd17b6, HSD3B, Hspa8, Hspe1, Iftap, Ilk, Irf7, Itih3, Itm2c, Kank1, Klf6, Pnp, Lage3, Lcat, Lgals3bp,
Lhpp, LOC100125365, LOC100910973, LOC120101643, LOC685548, Lsr, Ltap1, Lurap1l, Lyplal1, Mal2, Maob, Marcksl1, Mfge8, Mgmt, Mgst1, Mif, Mpc1, Mpnd, Mrpl17, Mrpl18, Mrpl32, Mrps16, Msrb1, Mterf4, Mtmr11,
Myadm, Myh9, Naxe, Ndufa5, Ndufb11, Ndufb8, Nedd4, Nek6, Nfe2l2, Ninj1, Nipsnap1, Nipsnap3a, Nlgn2, Nme3, Nnt, Nsdhl, Nsmce1, Oas1k, Osbpl9, Ostf1, Palm2akap2, Parl, Pccb, Pdlim1, Pdlim5,
Pecr, Pfdn1, Pgk1, Pgrmc1, Pigr, Pkp2, Plaat3, Plbd2, Plcg1, Plk2, Pmpca, Pon1, Pon2, Ppfibp1, Prdx1, Prdx2, Prdx4, Proc, Prr13, Psma4, Psmb10, Psmb3, Psmb7, Psmb9, Psmc1,
Psmc2, Psmd2, Psme1, Psme2, Ptgr1, Ptpn21, Ptrh2, Puf60, Pyroxd2, Rab17, Rarres2, Rbbp7, Rbm3, Rbp1, Reep6, RGD1561181, RGD1564906, Rhoc, Rnase4, Rnf128, Rnh1, Rnls, Rnpep, Rpl10a, Rpl39,
Rpl6, Rps19, Rras, RT1-Da, S100a16, Sdf4, Sdhb, Selenbp1, Selenof, Selenop, Selenow, Sephs1, Serpina10, Serpina3c, Serpina3n, Serpinb9, Serping1, Sf3b2, Sh3bgr, Shfl, Slc16a3, Slc22a18, Slc39a4, Slc40a1, Slc48a1,
Slc4a4, Sorbs1, Sorbs2, Sox4, Sparc, Spp2, Sptbn1, Srsf11, St3gal6, Stap2, Stmn1, Stmp1, Sult1a1, Tagln, Tagln2, Taldo1, Tbce, Tceal8, Tceal9, Tcp1, Tes, Timm13, Tjp2, Tm4sf4, Tmem176a,
Tmem205, Tmem223, Tpt1, Trak2, Trap1, Tsc22d1, Tsen34, Tspan3, Tst, Tubb4b, Txndc15, Ube2l6, Ube2r2, Ugdh, Ugp2, UGT1A6, Ugt2b15, Urah, Urod, Use1, Usp18, Usp5, Vamp5, Vdac3, Vmp1,
Vps25, Vps72, Vps9d1, Wdr1, Wfdc2, Wsb2, Xpc, Ywhah

Set: Zidovudine-14800 uM in DMSO-Rat-Primary rat hepatocytes-1d
